Organism: Mus musculus
Source: Enrichr library RNA-Seq Disease Gene and Drug Signatures from GEO
Set type: genes differentially expressed between conditions of a GEO RNA-seq study
Resource: http://www.ncbi.nlm.nih.gov/geo/

Up-regulated or higher (496):
Aatf, Abcb1b, Abcf2, Abhd4, AC149090, Acad11, Actg1, Actn4, Adrm1, Adsl, Afg2a, Ahctf1, Akap12, Aldoa, Ankhd1, Ankrd17, Anln, Anxa7, Ap3d1, Apex1, Api5, Apoe, Aqr, Arcn1, Arfgef2,
Arhgef1, Ass1, Atad2, Atad3a, Atg2a, Atp9a, Atxn10, Atxn2, Atxn2l, AU015836, Aurka, BC055324, Bclaf1, Bex1, Bex3, Bms1, Brca1, Brd8, Brix1, Bub1b, Cad, Cald1, Calr, Camsap3, Canx,
Cap1, Caprin1, Casc3, Ccna2, Ccnb1, Ccnf, Ccng1, Cct2, Cct3, Cct4, Cct5, Cct7, Cct8, Cd81, Cdc20, Cdc23, Cdc42bpg, Cdc5l, Cdc73, Cdca7, Cdca8, Cdk11b, Cdt1, Cdv3, Cenpe,
Cenpf, Cenpt, Chd1, Chd4, Cherp, Ckap2, Ckap5, Ckb, Clta, Cltc, Copa, Copb2, Cpne1, Csnk1a1, Ctc1, Ctnna1, Ctnnb1, Ctps1, Ctr9, Ctsd, Cul4b, Cwc22, Dars1, Dctn1, Ddb1,
Ddit4, Ddx10, Ddx21, Ddx23, Ddx27, Ddx5, Ddx54, Ddx56, Dhx16, Dhx30, Dhx40, Dlgap5, Dnaja2, Dnajc2, Dnm2, Dnttip2, Dpf2, Drg1, Dst, Dvl2, Dync1h1, Ect2, Edc4, Eef1b2, Eef1d,
Eef1g, Eef2, Eftud2, Ehd1, Eif2b4, Eif2b5, Eif2s1, Eif2s2, Eif3a, Eif3b, Eif3d, Eif3g, Eif4a-ps4, Eif4a2, Eif4a3, Eif4b, Eif4h, Eif5b, Eif6, Elp2, Elp3, Esco2, Espl1, Etl4, Exoc4,
Ezr, Fabp3, Faf1, Washc2, Fasn, Fdft1, Fip1l1, Fkbp4, Flnb, Fpgs, Fth1, Ftsj3, Fxr1, Tbrg1, Fzr1, G3bp1, Gaa, Gart, Gcn1, Gemin5, Gga2, Gigyf2, Glud1, Kpna2rt, Gm8797,
Gnl2, Gnl3, Gorasp2, Gpx3, Gpx4, Grn, Gspt1, Gtf2e1, Gtf2i, Gtf3c1, Gtpbp4, Gtse1, H3f3b, Hat1, Hdac6, Hdgf, Hdgfl2, Heatr1, Hectd1, Hells, Helz, Hirip3, Hmmr, Hmox1, Hnrnpf,
Hnrnpl, Hnrnpu, Hsp90b1, Hspa5, Hspa9, Hspb1, Hspbap1, Hspg2, Ik, Immt, Impdh2, Incenp, Ints3, Jup, Kat7, Kdm1a, Kdm5b, Kif11, Kif18b, Kif20a, Kif20b, Kif22, Kpna2, Lama5, Lamp1,
Las1l, Lasp1, Ldhb, Lefty2, Leo1, Llgl2, Lrp1, Lrrc59, Maged1, Man2b1, Map2k1, Map4, Map4k4, Mcam, Mcl1, Mcm10, Mcm2, Mcm3, Mcm3ap, Mcm4, Mcm5, Mcm6, Mcm7, Mdn1, Med17,
Mfge8, Mlf2, Morc3, Morf4l2, Mphosph10, Mphosph8, Mrpl15, Mrpl45, Msh2, Msh6, Mt2, Mthfd1, Mvp, Mybbp1a, Mybl2, Myh9, Myo18a, Myof, Nanog, Nasp, Ncapd2, Ncaph, Ncbp3, Ncoa3, Nefh,
Nherf1, Nmt1, Nmt2, Nol11, Nolc1, Nop14, Nop2, Nop53, Nop56, Notch3, Npm1, Nsfl1c, Nub1, Nudc, Numa1, Nup155, Nup160, Nup188, Nup88, Nup93, Nup98, Nxf1, Odc1, Odf2, Ogdhl,
Orc1, P4hb, Pacsin2, Pafah1b1, Pcbp1, Pcm1, Pdcd11, Pdcd6ip, Pes1, Phf3, Phrf1, Pkp2, Plaa, Plk1, Pmm1, Pnn, Poldip3, Polr1c, Polr2a, Polr2b, Ppan, Ppig, Ppp2ca, Pprc1, Prc1,
Prkar1a, Prmt5, Prmt7, Prpf19, Prpf38a, Prpf40a, Prpf6, Prpf8, Prrc2c, Psmb6, Psmc2, Psmc3, Psmc5, Psmd11, Psmd12, Psmd2, Psmd4, Psmd7, Psme4, Psrc1, Ptges3, Ptp4a3, Ptpn14, Puf60, Qrich1,
Rad50, Rai14, Rars1, Rbbp7, Rbm17, Rbm25, Rbm39, Rbpj, Rcor2, Rdx, Rfwd3, Rhoa, Rif1, Rnf4, Rnps1, Rpl18, Rpl7a, Rrm2, Rrp12, Rsl1d1, Ruvbl2, Safb, Sart1, Scaf11, Sec23b,
Sec31a, Serbp1, Sf3a1, Sf3b2, Sf3b3, Sfr1, Sgo2a, Sin3a, Slc25a3, Slc25a4, Slc2a1, Slc2a3, Slc38a4, Slc4a11, Smarca5, Smarcad1, Smc3, Smu1, Snap47, Snd1, Snrnp70, Snx2, Snx5, Sohlh2, Son,
Sparc, Sptan1, Sptbn2, Sqstm1, Srebf1, Srp68, Srrm1, Srrm2, Srsf1, Srsf11, Srsf4, Srsf6, St14, Stip1, Stt3a, Supt16, Supt5, Supt6, Sympk, Tagln2, Tax1bp1, Tbc1d15, Tbl3, Tcf7, Tcp1,
Tead1, Tex10, Tfcp2l1, Tfrc, Thop1, Thrap3, Timeless, Tjp1, Tjp2, Tmem131, Tmem38b, Tmpo, Tnks2, Tnpo2, Tomm70a, Top2a, Top3b, Topbp1, Tox4, Trp53, Tpr, Tpx2, Tra2b, Trip12, Trp53inp1,
Tsr1, Tubb5, Tubb4b, Tubb6, U2surp, Ubap2, Ubap2l, Ubb, Ube2o, Ube2z, Ube4b, Ubqln1, Ubr4, Ubr5, Ubxn1, Ubxn4, Umps, Uqcrc1, Urb1, Usp10, Usp7, Usp9x, Utf1, Utp18, Utp20,
Utrn, Vcp, Vim, Vps35, Wapl, Wdr35, Wdr36, Wdr43, Wdtc1, Wnk1, Xab2, Xpo1, Xrcc1, Xrn2, Ywhae, Ywhag, Zc3h14, Zc3h18, Zc3hc1, Zfp42, Zwilch

Down-regulated or lower (498):
Ucp2, Cox6b1, Pfn1, Nopchap1, Cox7a2, Hmgn1, Rpl35rt, Dynll2, Rbpms2, Gdi1, Eif2s3x, Calm3, Prrc2a, Rpl35, Hnrnpa2b1, Atp5f1a, Aplp2, Hmga1b, Slc7a1, Rps8, Eef1a1, H3f3a, Nedd8, Skp1, Cox6a1,
Rbms2, Dcp2, Mkrn1, Tomm7, Tma7, Tnpo1, Hspd1, Nf2, Bzw1, H2az2, Sephs2, Rpl32, Ilrun, Jam2, Etv5, Anp32e, Slc39a10, Zfp106, Slc7a5, Sms, Rpsa-ps10, Tns3, Pgam1, Rpl31, Mif,
Erdr1x, Csnk2a1, Anp32a, Rps2-ps10, Rpl27a, Samd4b, Hnrnph1, Rps28, Ndufa10, Tbc1d13, Ssr3, Psat1, Rps6kb1, Mllt6, GM20390, Rps3a1, Cmtm4, Rpl23, Snrpg, Rpl5, Tuba4a, Rps25, Gm8355, Pebp1, Nras,
Tyro3, Adam19, Rpl10a-ps1, Kat2b, Rarg, Cox7c, Rpl3, Uqcr11, Gpd2, Rpl36a, mt-Co1, Ttc39b, Rpl27-ps3, Nid2, Mov10, Hmgb1, Prelid1, Slc25a5, Gm9625, Tubb2b, Foxo4, Gpbp1l1, Ppp1r14b, Sall1, Gm15459,
Rpl23a-ps3, Rpl23a, R3hdm1, Rps2, Sulf2, mt-Nd4, Cdk2ap1, Gm10076, Eif5a, Nhp2, Gm10123, Nap1l1, Oxsr1, Arl6ip1, Chfr, Rps3, Pabpc1, Rpl30, Cmtm6, Nutf2, Dnmt3l, Oaz2, Tdrd12, Tle5, Uba52rt, Phf21a,
Rpl4, Slc6a6, Snrpn, Rpl41, Prdx6, Glyr1, Gm5537, Mapk1ip1l, Ybx1, Calu, Pgk1, Dppa2, Arhgdia, Enox1, Cbx7, Pou5f1, Rpl38, Srebf2, Rpl17, Nme2, Slc38a10, Agrn, Azin1, Rps23-ps1, Rpl11,
Notum, Gm8186, Gapdh, Mapk3, Purb, Eif1ax, Rpl35a, Ftl1, Ccnd1, Eno1b, Cnot3, Aplp1, Gabbr1, Polr2m, Vdac1, 4833439L19Rik, Rps16-ps2, Fkbp1a, Pdap1, Rps7-ps3, Rpsa, Rps27a, Slc35f2, Srrt, Snrpb2,
Cnot1, Prune2, Scd2, Rpl39, Adarb2, Chchd10, Gm9531, Tpt1-ps3, Spop, Sumo2, Sod2, Rps13, Elob, Cd59b, Dpy19l1, Pkp4, Stmn1, Dppa5a, Nfe2l1, Csrp2, Tet1, Tpt1, Gnai2, Ifitm1, Myef2,
Fam32a, Emb, Glul, Pfkl, Zmat2, Rplp1, Pabpc4, Cbx1, Nucks1, mt-Nd6, Rdm1, Rpl14, Eif4g1, Rpl13, mt-Co2, Bak1, Nutf2-ps1, Adipor1, Gm15500, Ybx3, Gm8730, Upp1, Rplp2, Atp5f1c, Pip4k2b,
Atp5mg, Myrf, Anapc15, Aco2, Atp11b, mt-Nd2, Myl6, Mdk, Tmsb10, Aff4, Rps26, Mylpf, L3mbtl2, Ube2s, Mtpn, Gm29216, Gm12671, Set, Slc35e1, Zfp600, Lamc1, Rpl37a, Hsd17b14, Txn1, mt-Atp6,
Rnf10, Rps5, Riok3, Gm28438, Rpl8, Tdg, Rps12-ps3, Maz, Rps27, Fkbp8, Cnbp, Epas1, Pcyt1b, Dpysl3, Mbtps1, Ogt, Prdx2, Psma3, Wdr82, Yes1, Rcc2, Tdh, Rpl6, Mars1, Tmbim6,
Tuba1a, Gm7536, Rpl9, Mki67, Gm5641, Nus1, Hk2, Hmgn2, Dek, Ago2, Nedd4, Stk38, Rps16, Kdm4a, mt-Nd5, Manba, Slc12a2, Sod1, Gm10182, Mapk6, Eif4g2, Zfp57, Rps4x, Dnajc7, Atp5mc3,
Gm13456, Sec61g, Mbtd1, Pcnp, Cdh1, Sars1, Ghitm, Atp5pf, Anapc5, Ptp4a2, Rps6-ps4, Phf5a, Gm10359, 6820431F20Rik, Adgrl1, Atp6-ps, Tardbp, Ppp1ca, Dhx9, Chchd2, Rps24, Ifitm3, Hmgb2, Fam168b, Actr2,
Rps21, Pkm, Fkbp9, Parp1, Gm28439, Mbd3, Pdzd4, Cmah, Hint1, Rps17, Ube2v1, Rpl27, Hdac1, Prkar2a, Lin28a, Nphs1, Zfp980, Hnrnpa0, Tmeff1, Rpl3-ps1, Rplp0, Bzw2, Taldo1, Notch4, Tmsb4x,
Cnpy1, Psmb3, Sulf1, Sumo3, Pomp, Pcbp4, Erh, Cripto, Atp5mc1, Tm9sf3, Rps12, mt-Nd1, Atp1b2, Pla2g1b, Bccip, Slc7a3, Atp5f1b, Msn, Chmp4b, Glo1, Fus, Lars2, Gm4332, Uba52, Gm13237,
Birc5, Gm10053, Atp5f1e, Lin7c, Gm21596, Rmnd5a, Mat2a, Arpc1a, Atp11a, Atxn7l3, Cox6c, Ppm1b, Snrpf, Zfp740, Ssr2, Seh1l, Lrrc2, Hspa8, Usf2, Nup210, Zfp978, Enah, Cyb5r1, Tra2a, mt-Co3,
Sumo1, Rps9, Dag1, H2az1, Sfrp1, Gm21092, Rpl22, Nme1, Ipo5, Atp13a3, Ptprf, Ubtf, Rps18, Dctpp1, G3bp2, Syncrip, Rps3a3, Cfl1, Ykt6, Rpl10-ps3, Enpp3, Gm10275, Snrpd2, Rex2, Tab2,
Arpc3, Aars1, Tet2, Nucleolin, Rps19, Epop, Got2, Twf2, Bcat2, Rps27a-ps3, Rps3a2, Ivns1abp, Hsp90ab1, Ran, Bend3, Trh, Gm7336, Trim71, Pitpnc1, Phgdh, Selenot, Rps7, Ddx6, Rps29, Rpl29,
Rps23, Rest, Gm42927, Mpdu1, Rpl36, Rps13-ps1, Fn1, Rpl14-ps1, Clcn3, H2ax, Atp5pd, Coxfa4, Swi5, Tuba1b, Myl12a, Gmfb, Bcat1, Kmt5a, Rsl24d1, Hdac1-ps, Cdk4, Stmn2, Hnrnpul2, Prkaca, Zdhhc3,
Lars1, Erhrt-ps, Prdx1, Sinhcaf, mt-Cytb, Tuba1c, Eno1, Nacc1, Srpra, Ppia, Eaf1, GM13225, Hnrnpa3, Tfdp1, Eif1, Actr1a, Dnmt3b, Gm9794, Sdhc, Smc1a, Oaz1, Adam23

Gene list: 4-hydroxytamoxifen Embrionic stem cells 0.1 uM 4 hrs GSE84953
Study: GSE84953
